Mkl1 Augments Megakaryocyte Srf GSE112277 1
Homo sapiens, Enrichr library RNAseq Automatic GEO Signatures Human

Study: GSE112277
Set type: genes differentially expressed between conditions of a GEO RNA-seq study

Up-regulated or higher (250):
IFI6, KRT17, LAMA4, CTSG, GBP1, CDH17, SIRPB2, ANKRD44, GLIPR2, PALLD, MTRNR2L10, RP11-544M22.13, PDLIM7, FERMT2, ALDH1A1, HYDIN, FHL2, ETHE1, MTRNR2L6, CTB-50E14.5, ARHGEF17, BTN2A1, ISG15, HYDIN2, LYLDT1,
PPP1R15A, TGFB1I1, MAGED2, BMF, OR52K3P, DSTN, CCN1, CLEC2B, KCNMB1, NLRC5, IGF1, VTN, RASSF2, ALPK2, SPOCD1, RPE65, SLC5A12, SFXN3, GP5, FHL1, FLNB, AP003419.11, VAT1, ADCYAP1, MYO18B,
RRAS, CAPN13, ANXA1, RETSAT, FPR1, KRT8, LASP1, SCG2, CLSTN3, FMO3, TAP1, DMD, SLC12A8, ACTG1, SAT1, ACTG2, CD48, MYOM1, GIMAP5, CHI3L1, TMEM200B, C8orf88, OPTN, CEACAM21, GSTM3,
ITM2C, MTMR14, TPM2, TNNT2, VSIR, CD93, FAM47E-STBD1, HNMT, MYH6, PTGES3L-AARSD1, RPL3P3, MYADM, KRT17P1, GBP2, MYCT1, AMHR2, MAMLD1, NUDT17, MYH9, CMTM5, FLNA, TMIGD2, RTP3, AP000295.9, VWA3B,
CTSB, ANKRD45, SRI, LDB3, AC013264.1, AP000304.12, PTGES3L, GPR132, TUFT1, GPC3, TRAF5, AP3B2, RIMBP3, ITGA7, UBXN11, RP11-452N17.1, AFM, HLA-A, VIM, AC073072.7, GLIPR1, TRDN, ANXA6, ACSF2, CIAO2AP2,
ILK, PCP4L1, YPEL3, TPM1, MYO1E, RAB33A, MYL6, BCAS3, PRSS23, HLA-B, EPS8L3, GARIN1B, ACTA2, FILIP1L, CTD-3148I10.9, MRTFA, CCS, HACD1, IGFBP5, FAIM2, TMEM35B, RHOC, ROGDI, COTL1, UNC45B,
PBXIP1, ACTB, CORO1A, LPP, SDSL, PDLIM5, CD99, ZFP57, TRGC2, WLS, CHMP2A, RP11-212D19.4, CDK3, PTMS, MYL7, KRT17P6, IRAG1, POLR3GL, CHRM5, TIMP3, ITGB1BP2, EPB41L3, TSPAN2, C11orf98P1, EPPK1,
RBPMS, SLC25A4, MAGIX, CMIP, BMP6, RIMBP3C, KALRN, F11R, TNFSF4, SIAE, PLGLB2, NSUN5P2, NLGN1, MLF1, FIG4, RTN2, RP11-680H20.1, MYL4, CAMSAP2, CALCOCO1, TRIM45, FBXW4, HCLS1, COMMD6, AC002398.9,
GZMA, CFAP210, CXCL11, IL9R, ASIC1, ZSWIM9, OBSL1, LIF, PCDH7, ARHGEF4, PLP2, ALOX12, STUM, CHD5, ARHGAP15, CAPN5, SLC2A1, NPAS4, LCP1, GFI1, YPEL5, PLN, GPR183, PSMB9, BLVRA,
HLA-C, RAB7B, CNN2, FHOD3, MEF2B, ASB2, CALD1, CNGA1, TRAC, LPAR2, RPS27L, ANAPC15, TNC, ALDH1L1, NREP, MYL6B, KRT17P2, PDZK1P1, NDRG1, PPP1R14A, A2M, FECH, S100A11, PTGES3P1, LGALS1

Down-regulated or lower (250):
AASS, AC096949.1, ADGRG6, ADGRV1, AGO2, AKAP11, AL078584.1, ALG10, AMMECR1, ANKRD18DP, ANKRD36, ANKRD36C, ANLN, ARHGAP11A, ARL5B, ASTN2, ASXL2, ATAD2, ATP13A3, ATP2B4, ATP8A1, B4GALT6, BAGE2, BBX, BMS1P7,
BNIP3P41, BRIP1, BRWD3, BZW1P2, C8orf44-SGK3, CACNA2D3, CATSPERB, CCDC117, CCDC144A, CCDC144BP, CCDC15, CCND1, CCP110, CCPG1, CCR4, CD226, CD2AP, CD44, CDCA2, CENPI, CEP170, CEP97, CFAP97, CH507-396I9.7, CHD9,
CIP2A, CKAP2L, CNKSR2, COL25A1, CTC-432M15.3, CTDSPL2, CYP3A7-CYP3A51P, CYP51A1, DAAM1, DAPP1, DDI2, DEPDC1, DEPDC1B, DERL3, DICER1, DMXL1, DNAJC19P9, DNM3, DNMT3B, DPY19L3, DYRK4, E2F6P1, EDEM3, EEIG2, EIF4HP1,
ENTPD7, ERI2, ESCO2, ETS1, ETV1, FAM169A, FAM3C2P, FANCB, FGF23, FNDC3A, FNDC3B, FRG2C, FYB1, G2E3, GBP5, GCLM, GCOM1, GINS1, GLS, GMFB, GNA13, GNB4, GOLGA8N, GOLGA8O, GOLGA8Q,
GOLGA8R, GPR158, GPR75-ASB3, GTF2A1, GULP1, GXYLT1, H1-12P, H2AC19, HEATR5A, HEMGN, HMBOX1, HSPA4L, HYCC2, IL6ST, INSIG1, INTS2, ITGA2, ITGB5, KIF11, KIF14, KIF2A, KLHL11, KLHL15, KMT2A, KMT2C,
KNL1, KNTC1, LARP4, LATS1, LBR, LCOR, LEPR, LIN28B, LMBRD2, LTN1, MAN1A2, MAN2A1, MBNL3, MED13, MEGF10, MMRN1, MSMO1, MYBL1, MYEOV, MYO3B, MYSM1, MYZAP, N4BP2, NEDD1, NFIA,
NOTCH2NLA, NR2C2, NUFIP2, NUP153, OSBPL8, PANK3, PBRM1, PDE5A, PDZD8, PHACTR2, PHIP, PHTF2, PI4K2B, PIK3CG, PIKFYVE, PLCH1, PM20D2, POLQ, POMK, PPAT, PPP1R15B, PRDM10, PRKG2, PRR5L, PSAT1,
PSKH2, PTAR1, QSER1, RAB27B, RALGAPA1, RBM15, RGPD8, RHEBP1, RHOU, RORA, RP11-1035H13.3, RP11-1212A22.1, RP11-210N13.1, RP11-219A15.1, RP11-244H3.4, RP11-313J2.1, RP11-449H3.3, RP11-578F21.6, RP11-717K11.2, RWDD4P2, RYR2, SASS6, SCART1, SCYL2, SEL1L,
SHPRH, SKP2, SLA2, SLC10A7, SLC16A7, SLC2A3P1, SLC4A7, SLC7A11, SLFN11, SLFN14, SLITRK5, SMCHD1, SMG1, SRGAP2C, SRRM1, ST8SIA6, STOM, STT3B, STX17, TAOK1, TATDN2P2, TCEA1P2, TMED7, TMEM170B, TMEM65,
TMPO, TNPO1, TOP2A, TRIM33, TRPS1, TSHZ1, TTC39B, UBASH3B, UBR3, UHMK1, USP24, USP38, VANGL1, VPS13A, WDR36, WNT5A, XPO4, XPOT, XXBAC-BCX105D18.9, YES1, ZBED6, ZBTB37, ZDHHC20, ZFPM2, ZNF460
